# PUS7

Organism: Homo sapiens
Source: Harmonizome dataset LINCS L1000 CMAP CRISPR Knockout Consensus Signatures
Set type: gene perturbation
Association: gene-gene associations by differential expression of gene A following perturbation of gene B
Measurement: gene expression by L1000 assay

pseudouridylate synthase 7 (putative).  (NCBI Entrez Gene Database, 54517)

Increased expression (248):
SSBP2, PEG10, ARHGAP29, MX1, PLAAT3, HSPA1A, DYNLL1, ISG15, PMP22, MMP1, BST2, GNAS, GNG11, AKR1C2, TM4SF1, TFPI2, GPNMB, IFI6, NXN, IFI44L, SGCE, ASPN, HMOX1, SKIC2, CFB,
ADAMTS1, CLEC3B, IRF7, TPPP3, STK26, CXCL14, TGFBI, RGS16, SPRED2, POSTN, SNAI2, AHR, RAMP1, NVL, MXRA5, PDGFC, FN1, TMEM45A, SPRY1, AMOTL2, MGP, AKAP8, PLK2, AKR1C1, CCNA2,
GPX3, DEGS1, INPP5A, FLRT3, MGLL, COL16A1, SMAD7, ADGRF5, TMEM131L, C2, AEBP1, NUPR1, SERPING1, CDR2L, IFI27, COL6A2, GNA11, PCOLCE, AKR7A2, GREM1, PDGFRL, IFIT1, G0S2, LY6E, LAMC1,
CCL19, RBPMS, TSPAN4, MX2, PLXNB2, HOXC10, DCN, SLC20A1, LDOC1, BCHE, BCAT2, GEM, F13A1, GAPDH, DCLK1, XAF1, MIR22HG, LCP1, TPSAB1, FAM110B, PXDC1, DPT, RFTN1, DPP4, COCH,
ADIRF, PPP1R3C, ARHGEF40, METRN, WASL, PLEKHM1, CYP4B1, DUSP7, MOK, RBCK1, RIN2, TMPRSS4, PDE10A, MLLT11, PKD2, AMDHD2, LAMA5, TAX1BP3, IFI44, CP, LIMCH1, SIX1, GFOD3P, PDGFRA, MYC,
MXD4, SEMA3C, IRS1, OSR2, YTHDF1, CEBPA, KANK2, ADCY9, STC1, KIAA0930, TRIO, MAGEA3, HMGN3, S100A2, NEAT1, HSPB8, FBLN2, TUBB2B, FZD2, KLC1, PDGFRB, SLIT2, REPIN1, SFTPB, CTSK,
CRY1, BANP, PBX3, TIMM13, QPRT, AGRN, SPON2, LRPAP1, FRY, EML3, CCL13, AGAP1, FABP4, FBLN1, LAMB1, ACSL3, CPM, ODC1, CRABP2, BRD4, FGG, INPP4B, EFHC1, CXCL9, LAMA2,
COL1A1, PLAAT4, SLCO3A1, NELL1, TCF4, ATF3, MB, PAN2, MTRR, EML1, ANPEP, NPC1, RNASE1, CTSA, ELF4, WDR19, FAM13A, EDNRA, ALB, DGKD, COL15A1, AMIGO2, PRSS23, MXRA7, ZIC1,
PLXND1, HSPA6, SFRP4, H2BC12, ANGPTL2, COL6A1, EFNA1, PLCB1, MFAP4, SDC2, KCNS3, EGFL6, GAREM1, PDZD2, TPP2, OSBPL9, PLBD1, ROBO1, GADD45A, CREB1, FSTL1, FAM117A, PROCR, BTBD3, MVP,
C4BPA, MAOA, ADGRL2, TSPAN9, LOXL1, NUAK1, CHD4, FILIP1L, POLR2L, P4HTM, AKAP9, TIMM17B, PPP1R14B, NOTCH2NLA, PLXDC1, TWIST1, IGF1R, BEX4, PCDH17, TNFRSF10B, CCL21, SMYD3, OBSL1

Decreased expression (249):
FABP7, HMGCS2, ABLIM1, EIF5A, GUCY2C, MMP12, TARP, PDE4B, SORD, SRC, SLC2A5, DLK1, AOC1, WFDC1, PADI2, SELL, FERMT1, PLP1, VSNL1, HBB, AK4, MAP7, BCL2A1, ALCAM, AKAP7,
SERPINA3, LTF, GALNT12, NTS, MYBPC1, NEBL, NTRK2, LRRN3, TCN1, CLDN8, KRT20, CDH3, PSAT1, SPINT2, PRPF4, PPBP, DIRAS3, CA2, MAP2K6, CEMIP, GPA33, RNASET2, ATP10B, CAMK2N1, ESRP1,
FCN1, SLC27A2, PRKCQ, CEACAM5, PBX1, SERPINB5, ALDH5A1, NOX1, MAP3K5, CTNNA2, CLCA1, PMP2, CEACAM1, PTPRN2, KLK10, SULT1B1, DHRS3, PIP5K1B, HSDL2, SERPINA1, PAK1, S100A12, CANX, SERPINE2, SLC6A8,
TFF1, PITX3, ASCL1, USH1C, ATP6V1D, ABCG2, YWHAH, MNDA, ZDHHC6, ATG5, CCK, ERAP2, SLC26A3, ID4, NUP37, SET, AZIN1, CYBA, ADAM28, LEFTY1, IKBKE, NUDT21, ZNF274, RHOB, BCL11B,
TRMT2B, LMNB1, GABRP, PEG3, SIRT3, BANK1, SLC16A1, SNCA, PCSK1, LRRC19, LXN, ZFP36L2, OPHN1, RAD23B, ADGRE1, PTCH1, PTPRZ1, GPM6A, GNG4, CALML4, FXYD3, GRAMD1C, DOK5, ANXA6, OLFM4,
DUOX2, SPINK4, SERPINB9, CDH1, GYPC, GIMAP4, KLK6, RPRD1A, RGS10, DNAJC7, TFDP1, FCER1A, HAUS4, GDI2, PTBP3, DLST, OPTN, GCA, CLCN3, CCNG1, BCL11A, MYO1C, GALNT3, PUF60, STEAP1,
PDZK1IP1, TARBP1, SLC35A5, ACP3, WDR7, CTSS, CEP55, NDFIP1, RRAGA, ACE2, SIDT1, MPO, S100P, BMP4, LRP4, MSH2, EAF2, PARM1, KCNN4, IL20RA, GRIA2, PI3, GREB1, RARRES1, ABHD10,
ANO10, PDIA3, SHTN1, GIPC2, IRF6, SYK, OLFM1, FCGBP, TXNL1, CPOX, DLD, CLCA4, HEPH, PCTP, TFF3, CNOT8, UQCRC2, XK, SH3YL1, BNIP3L, SCD5, ELAVL4, NEK2, SH3GL2, CST7,
CD2, KRCC1, ANXA3, CD48, TM9SF3, ITK, SLC17A3, CSGALNACT1, PLEK2, BCL2L14, TMEM38B, MARCKS, LTA4H, DHRS9, AHSP, ERLIN2, SLC15A2, SLC4A1, GLOD4, CYP3A5, RHOH, SMC2, HS3ST1, TMEM14A, OCRL,
ANXA1, PAQR6, CDH17, HSPD1, IL2RG, DHCR7, PEA15, MBOAT7, PSIP1, COG7, RBM34, EIF1AY, RRM1, RPS6KA1, TAL1, SLC25A37, STMN2, HLA-DOB, GSTO1, LASP1, DYRK4, ERC2, VNN1, PSMD4

Link: https://ncbi.nlm.nih.gov/gene/54517
